Gene list: LJP007 HT29 24H-XMD-885-3.33
Species: Homo sapiens
Database: Enrichr library LINCS L1000 Chem Pert
Set type: genes differentially expressed after treatment with a drug or compound
Resource: https://clue.io/

Up-regulated or higher (41):
SQSTM1, YPEL5, IGHD, PLK2, LCN2, AMDHD2, OAT, H1-2, SLC2A3, SLC11A2, PDZK1IP1, PPP1R3C, SCAND1, NEFL, PHYH, SC5D, CYFIP2, DIPK1A, MFAP5, MTSS1, WDTC1, GSTZ1, SLC25A6, BNIP3L, TAX1BP1,
MAPT, NDRG4, PI3, CD24, DDX3Y, PHF20, H2AC25, RHOB, DNAJC6, TPD52L1, CEBPZ, HEBP1, CCDC92, GSN, LHPP, RPS4Y1

Down-regulated or lower (57):
- KLF9 (KLF transcription factor 9)
- MYCBP (MYC binding protein)
- GPM6B (glycoprotein M6B)
- C6orf62 (chromosome 6 open reading frame 62)
- GLIPR1 (GLI pathogenesis related 1)
- SLC16A3 (solute carrier family 16 member 3)
- TRIM14 (tripartite motif containing 14)
- ESRP1 (epithelial splicing regulatory protein 1)
- PXMP2 (peroxisomal membrane protein 2)
- EIF4EBP1 (eukaryotic translation initiation factor 4E binding protein 1)
- GBP1 (guanylate binding protein 1)
- CEACAM5 (CEA cell adhesion molecule 5)
- CXCL14 (C-X-C motif chemokine ligand 14)
- SLC26A3 (solute carrier family 26 member 3)
- HEY1 (hes related family bHLH transcription factor with YRPW motif 1)
- MYBPC1 (myosin binding protein C1)
- COL6A1 (collagen type VI alpha 1 chain)
- LRRC17 (leucine rich repeat containing 17)
- HPGD (15-hydroxyprostaglandin dehydrogenase)
- MARCKS (myristoylated alanine rich protein kinase C substrate)
- CEACAM6 (CEA cell adhesion molecule 6)
- CEACAM1 (CEA cell adhesion molecule 1)
- HMGCS2 (3-hydroxy-3-methylglutaryl-CoA synthase 2)
- FASN (fatty acid synthase)
- SCGB1D2 (secretoglobin family 1D member 2)
- SPARC (secreted protein acidic and cysteine rich)
- COL3A1 (collagen type III alpha 1 chain)
- MCAM (melanoma cell adhesion molecule)
- EREG (epiregulin)
- C3 (complement C3)
- LMO4 (LIM domain only 4)
- XIST (X inactive specific transcript)
- RDX (radixin)
- AQP3 (aquaporin 3 (Gill blood group))
- CSNK1A1 (casein kinase 1 alpha 1)
- CASP1 (caspase 1)
- SLC19A1 (solute carrier family 19 member 1)
- DPT (dermatopontin)
- LPL (lipoprotein lipase)
- GUCY1A1 (guanylate cyclase 1 soluble subunit alpha 1)
- MUC4 (mucin 4, cell surface associated)
- FABP5 (fatty acid binding protein 5)
- AQP1 (aquaporin 1 (Colton blood group))
- COL6A2 (collagen type VI alpha 2 chain)
- SFRP4 (secreted frizzled related protein 4)
- DPYSL3 (dihydropyrimidinase like 3)
- THBS1 (thrombospondin 1)
- SCGB2A2 (secretoglobin family 2A member 2)
- RFNG (RFNG O-fucosylpeptide 3-beta-N-acetylglucosaminyltransferase)
- CLC (Charcot-Leyden crystal galectin)
- LPAR1 (lysophosphatidic acid receptor 1)
- CAV1 (caveolin 1)
- TAGLN2 (transgelin 2)
- TSPAN8 (tetraspanin 8)
- BHLHE41 (basic helix-loop-helix family member e41)
- SMARCC1 (SWI/SNF related BAF chromatin remodeling complex subunit C1)
- IGF1 (insulin like growth factor 1)
